# CPC006 U937 6H-mln2238-10.0

Organism: Homo sapiens
Source: Enrichr library LINCS L1000 Chem Pert
Set type: genes differentially expressed after treatment with a drug or compound
Resource: https://clue.io/

Up-regulated or higher (123):
EMC7 ACTG1 PIP4K2C SMYD3 COL11A2 COPZ2 LGALS4 NREP IGFBP1 ALDOB SQOR C3 ESR1 RPL39L ZWINT ERLIN1 UBE3B CEP68 HNF4G MIA2 SYNGR3 ABR ASRGL1 ANXA2P1 FNBP1
ADORA1 PXDC1 AAGAB COPS8 PTPRJ ANKRD12 CDHR1 PCK2 CAPRIN1 PTK2B IGHM DTL RNF34 UBQLN2 PKLR HSPH1 CCL25 DDX28 CCNF KDM4C CMAS SLC19A4P ZNF586 C1QB HSP90B1
CBL IL17RC RFC2 ADCYAP1 ERG APBA1 AURKA EPOR RFC5 RTCB MTHFD2 GNG5 PHGDH UBE2C TRIM13 C11ORF48 SMG7-AS1 NOP16 ST18 AASS PHKB ITGA8 OGFOD2 FAM131B BSPRY
AKAP8L ENSA HNRNPA3 BATF STX1A REG1CP DPM2 CD81 EP300 CALM3 DICER1 VWA7 CDK16 SLC27A3 CFH KXD1 IL27RA HOMER2 DVL1 ATP6V1E1 ADH5 RITA1 ELAVL1 DMAC2 CRK
NPHP4 CLN3 REEP4 COPS7A PKP3 AMZ2 CYLD C6orf62 CPED1 CLU ATXN10 CASKIN2 TAF4 AP2S1 HUNK FOXC2 IL4R EMX1 KIF5C INVS GPC1 SOX11 MELK

Down-regulated or lower (97):
ABHD5, ADK, AGL, AIMP2, ALDH4A1, ALDOA, ANGPT2, ANK2, ASMT, ATF4, ATP6V0E1, BAIAP2, BCLAF1, BNIP3, BNIP3L, CA4, CALD1, CAST, CD68, CDC42, CDC42BPA, CDC45, CEP164, CIB2, CMA1,
CMPK1, COX5A, CPNE6, CPSF7, CSPG4, CTNNA1, CTTN, CYP2A7, CYP3A43, DAG1, DDR1, DHRS12, DNAJC16, DPT, ELF4, EN2, EPB41L2, EPOR, ERG28, FAM135A, FAM149A, FERMT2, FGFR1, FH, FRMD4B,
GABRA4, GATA3, GBE1, GRN, GYG2, H2BC8, HDAC6, HERC5, HLA-DRA, HTR3A, ICAM3, IER3, IL1R1, KAZN, KEAP1, LAMA3, LPGAT1, MDN1, MLN, MMP2, NET1, NQO2, NRAS, NRF1, ODR4,
P4HA2, PAK6, PCM1, PGRMC1, PIK3C3, PLPBP, PPP1R17, RBM6, RNPS1, RPS6KA1, SCRN1, SEC61A2, SHC1, SNHG20, SNTB2, TAPBPL, TJP1, TSR3, UBR5, WSB1, XBP1, ZNF451
